Organism: Homo sapiens
Source: Enrichr library LINCS L1000 Chem Pert
Set type: genes differentially expressed after treatment with a drug or compound
Resource: https://clue.io/

Up-regulated or higher (57):
DOCK6, CYLD, DPM2, PNMA2, CFH, ATP2C1, BHLHE40, ADH5, PLS1, SHTN1, IDH2, APBB2, CHCHD7, ARID5B, BAX, PDE4DIP, PRNP, APOE, ANP32A, EIF2S2, APBA1, ME2, DYNLL1, DNMT3L, ADCYAP1,
C6orf47, EPN2, MNAT1, FAM53B, PTPN2, CCDC144A, TCP11L1, EDEM3, DAG1, NPRL3, SOS2, CCHCR1, HEXA, PROS1, CORO1A, ATF7IP, CDK8, PKIG, CTBP2, AZI2, LSM14A, TOPBP1, TRAPPC6A, RIPOR1, ADCY9,
BMP7, UBE2J1, ATP2B1, ACKR4, IGFBP1, RAD54L2, WASHC3

Down-regulated or lower (109):
ABCC6, ABHD2, ACOT13, ACTB, ACTR5, ADAM5, ADCY1, ADGRE3, AEBP1, AKT1, ALDH18A1, AMD1, AMH, ANKRD27, ANKRD36BP2, APAF1, APPBP2, ARAP3, ARHGAP28, ARHGDIB, ARHGEF10, ARHGEF40, ARMC8, ARMC9, ARSD,
ASB1, ATP5MJ, BAD, BAIAP3, BCL7A, BTF3P11, BTN3A1, C2CD2, CD47, CD84, CD86, CDC25A, CDC27, CDC42EP3, CDH18, CDKL5, CDKN2D, CDV3, CES3, CHIC2, CIAO3, CLDN9, COA1, COL4A6, COL5A1,
CRYBB1, CRYZ, CYLD, DAXX, DBN1, DEGS1, DENR, DUSP3, EED, FGF18, FOLH1, FRAT2, FUBP1, FUT2, FXYD3, GABRG2, GATA2, GK, GNAI1, GNB3, GNL3L, GPATCH3, GPR137B, GRK3, GUCA2B,
GUCY1A2, H2BC5, HGF, HNRNPC, IL27RA, ITGB5, KDSR, KIFBP, LAGE3, LINC00652, LSR, MAPRE3, MYL9, OXCT1, P4HA2, PAFAH1B3, PIP4K2B, PLEKHH3, PRR5, PSME2, PTPRC, RRP12, SACK1E, SHB, SLC1A4,
SMNDC1, SNHG20, SPTAN1, STAT5B, TGFBR2, TIMM17B, UBE3B, VPS72, ZC2HC1C

Gene set: CPC004 VCAP 24H-estradiol benzoate-10.0
